GPR34 knockdown 96h A549
Homo sapiens, Enrichr library L1000 Kinase and GPCR Perturbations

Set type: genes differentially expressed after knockdown, knockout, mutation or overexpression of the named gene
Resource: https://clue.io/

Up-regulated or higher (300):
AGR2, AKAP10, AKIP1, AMZ2, AP3S1, APC2, ARHGAP32, ARHGAP35, ARHGEF1, ARHGEF12, ARSD, ASH1L, ASIC1, ASIC3, ASMT, ATP4A, BRSK2, BTG4, C2orf68, C5AR2, CABP2, CACNA1G, CAPN10, CARD14, CASP10,
CAV3, CCDC40, CCKAR, CCNA1, CCT2, CD101, CD300C, CDCA4, CDH7, CDK3, CEP112, CFAP410, CFB, CHD2, CIB2, CLCN1, CMKLR2, CNTRL, COQ4, CRACDL, CREG1, CSNK1D, CST2, CST8, CTDSP2,
CWC25, CYRIA, CYRIB, CZIB, DDOST, DDX4, DENND5B, DHDDS, DHX58, DIAPH3, DKFZP434C153, DLGAP1, DNAH17, DOP1A, DVL1, DYNC1I2, EFNB1, EIF4A2, EML3, EPB41L5, EPO, ERAP2, ERC1, ESRRA, F2RL2,
FAM3A, FETUB, FLT4, FMNL1, FNTA, FOXK2, FRMPD1, GABPA, GALR2, GAPDHS, GATA2, GATB, GCNT4, GHRHR, GK2, GNRHR, GPR135, GPR137, GPR4, GRIK1, GRIK4, GRIN2C, H2AC15, HAPLN2, HAUS5,
HES2, HOXD11, HOXD9, HPS6, IBA57, ICAM4, IL11RA, IL17B, IL7, IPO8, ITGA2B, JHY, KCND2, KCND3, KCNH2, KDSR, KIF25, KLHL21, KLHL22, KPTN, LAMB4, LARGE1, LARP4B, LAS1L, LIMK2,
LINC00837, LINC02249, LMF1, LOC100294145, LOC100507164, LOC220077, LOC257152, LOC57399, LOC647070, LOXL1, LRP1B, LRRC14, LRRTM2, MAP1A, MAPK4, MC3R, MCF2, MOGS, MPIG6B, MPRIP, MRNIP, MRPL58, MSH3, MSI1, MTHFD2L,
MTMR8, MTNAP1, MTSS2, MYH15, NAT9, NBR2, NELFE, NFKBIB, NME7, NOS1, NOVA1, NR2C2, NRXN1, NTN1, OMP, OPRK1, OPRL1, OPRPN, OR10H1, OR2H1, OR7C2, OSR2, P2RY1, PAIP2B, PARP11,
PBOV1, PCDH9, PCDHA10, PCDHGB5, PFDN6, PI4KB, PIGB, PIP4K2B, PLCH1, PLOD1, PLXNB3, PMS2P4, POM121L2, PPARA, PPARGC1A, PPP1R12A, PPP1R3A, PRKACB, PRKAR1A, PRKCG, PRSS50, PSMA1, PSMB10, PSMD5, PVT1,
PYCARD, RAB15, RABGAP1, RALYL, RAP2C, RARB, RBMS2, RBMXL2, RBPJL, RECQL5, RGS7, RNASET2, RND2, RNF24, RNPEPL1, RPE65, RPL13P5, RPL23AP7, RPS9, S100A2, S1PR4, S1PR5, SAMHD1, SCO2, SDHD,
SELPLG, SEMA3B, SEPTIN11, SEZ6L2, SLC25A11, SLC25A31, SLC30A4, SLC4A5, SLC5A7, SLPI, SMUG1, SMYD3, SNHG14, SPOCK3, SPTBN5, SRGAP3, ST6GALNAC2, ST7L, ST8SIA5, STAT1, STEAP4, STK10, SUPT4H1, TBC1D17, TBC1D29P,
TBX5, TESPA1, TF, TGFB2, TIAM2, TLX2, TM9SF3, TMC7, TMEM258, TMEM259, TNFRSF9, TNFSF10, TNS2, TOX4, TP53TG5, TPM1, TPSG1, TPST1, TRBC1, TRIM52, TRIP4, TRIT1, TRPM3, TSHB, TSPAN2,
TTC23, TUBB7P, TUBGCP2, TYMS, UBQLN3, UBTF, ULBP1, USP3, VIPR2, VPS50, VWA1, WDFY3, WDR70, WIPI1, WNT1, XIAP, YBX1, ZAP70, ZBTB44, ZFTRAF1, ZMAT5, ZNF155, ZNF324B, ZNF480, ZNF835

Down-regulated or lower (300):
ABCB11, ACADS, ACE, ACSBG2, ADAM20, ADAM30, ADAMTSL2, ADIPOR1, ADPRM, ADRA1B, ANKRD2, ANKRD28, ATAD3A, ATG10, ATP6V1B2, AVL9, B3GNT4, BABAM1, C1orf35, CCDC134, CCDC9, CCL24, CCNT2, CCR1, CD44,
CD58, CDC7, CDKAL1, CDKN2A-AS1, CDX4, CHMP6, CHRD, CHRNA6, CHRNE, CLCF1, CLDN14, CLTA, CNIH3, CNNM2, CNOT2, CNTNAP2, CORO7, COX16, COX7B, CRCP, CROCC, CRTAP, CRX, CRYBB3, CSNK1G2,
CT55, CTNNA3, CYB561D2, DCAF4, DDAH2, DENND1A, DENND2D, DKFZP434A062, DMAC2, DMP1, DMXL1, DNAAF8, DUX1, DVL2, ECEL1, EIF2B1, EIF5A2, ELK4, ENTPD2, EPN1, FCN2, FGF17, FGF6, FLJ20712, FOXM1,
FUT2, GADD45B, GAPDH, GCFC2, GDF15, GFRA4, GLI1, GOSR2, GPD2, GSN-AS1, GSTO1, GTF3C2, GUCA1A, H2BC10, H2BC13, H2BC14, HDAC3, HDLBP, HGH1, HIC1, HIVEP3, HMGB1, HNMT, HOXB7, HRH3,
HSBP1, HSPB1, HTATIP2, IFNA6, IGH, IGHG1, IGKV3-20, IGLV1-40, IHH, IKZF1, IKZF5, IL36A, JAK3, KCNK7, KDM4D, KIF18A, KRT20, KRT32, KRT33B, LDHC, LOC145678, LOC157562, LOC399904, LOC729799, LRRC20,
LRRC40, LRRFIP2, LTA4H, LY86, MAPK3, MARF1, MARS1, MASP1, MBOAT7, METTL5, MEX3C, MLEC, MPPED1, MRPL16, MRPL48, MRTFB, MTMR4, MYG1, MYO7B, NAALADL1, NCAPH2, NPC1L1, NR1I2, NUP42, OLFML2B,
OPA1, OR10C1, OR12D2, OR1A1, OR7E87P, ORC4, P2RX5, PAK2, PAPOLG, PAPSS2, PARP12, PARVB, PCDHB6, PDE8A, PDK4, PEAK1, PEMT, PGK2, PGPEP1, PHAF1, PID1, PLA2G2E, PLAC4, PLIN2, PLOD3,
POLR2H, POLR3K, POP1, PPARD, PPAT, PPIAL4A, PPP6R1, PRELID3A, PRKN, PRODH2, PRP4K, PSD, PSMA2, PSMB5, PTCD1, PTK6, PTPRG, PUS7L, QPCTL, QTRT2, RAB11FIP5, RAF1, RAI1, RBM48, RET,
RFPL2, RGSL1, RIF1, RINT1, RNF2, ROCK1, RPL23A, RPL32, RPL39, RPL41, RPS10, RPS12, RPS13, RPS18, RPS23, RPS28, RRH, RRP15, RS1, RYBP, SCN4A, SCNN1B, SDS, SEC22B, SEMA7A,
SERPINB10, SETD2, SETD5, SGF29, SH3GL1, SHPK, SLC13A2, SLC35A1, SLCO2A1, SMARCC2, SMCP, SMG6, SNAP91, SNRPN, SNU13, SNX5, SP1, SP3P, SRRT, SS18L1, STX10, STX12, SUCLG1, SYNE1, TACC1,
TASOR2, TBX10, TBX19, TCP10L3, TENT5C, TEX11, TGFBRAP1, THAP11, THOC1, TIA1, TIAL1, TIAM1, TIMCC, TMEM248, TMPO, TNFSF8, TPSD1, TRIM21, TRMT13, TRMT44, TRPC7, TSFM, TSSK1B, TUBB3, TUBGCP3,
UBA3, UMPS, UPP1, USP39, VWA7, WDR4, WDR59, WDR74, XRCC1, ZBTB1, ZBTB39, ZFHX3, ZHX3, ZNF202, ZNF208, ZNF3, ZNF35, ZNF473, ZNF562, ZNF613, ZNF75D, ZNF770, ZNHIT6, ZSCAN32, ZZEF1
